Gene set: Cytarabine (hydrochloride)_MIA PaCa-2
Species: Homo sapiens
Database: Harmonizome dataset Tahoe Therapeutics Tahoe 100M Perturbation Atlas
Description: Cytarabine (hydrochloride) perturbation in MIA PaCa-2 cell line (Tahoe Therapeutics)
Set type: drug perturbation
Association: gene-drug perturbation associations by differential expression of gene following drug perturbation
Measurement: gene expression by RNA-seq

Increased expression (100):
PTMA, RPL35A, TMSB4X, POTEF, ACTG1, GOLGA4, RPS6, GCNT2, SPAG9, CCNL1, SLK, KPNB1, PABPC1, ZNF292, AKAP9, DLG1, WSB1, LOXL2, RAD51B, HNRNPA1, YWHAQ, KMT2C, RPS19, NPM1, MBNL2,
BZW1, SDC4, PLEKHA4, HELZ, EIF3A, BDP1, MEF2A, RAB7A, ARID4B, SREK1, RAB6A, GARS1, SETD5, CD109, UBA6, RPS12, TPR, TPM3, DDIT4, LGALS3, SEC23A, RPL11, ADGRG6, CDK19, QKI,
YEATS2, SRP54, GPRC5A, TTC3, FXR1, F2R, PIK3C2A, SET, ARRDC3, PPIG, GNPDA1, PCBP2, FHIP1A, RLF, BIRC6, AMBRA1, OGA, MINDY2, ANXA1, RPS3, RPL37A, RBPJ, MYL6, RPL23, AFF4,
UBE4B, FNBP1L, PUM2, PPP2R2A, ENO2, SNX3, HSP90AA1, RBM25, MIS18BP1, PLIN2, RPL13A, FAM162A, MSN, MTF2, ERC1, SF3B1, KDM2A, LUC7L3, SEPTIN7, CCDC88A, TRA2A, TANC2, ADAM17, DSTN, THOC2

Decreased expression (100):
VIM, GAPDH, TM4SF1, TMSB10, UBC, PSD3, CD44, TP63, ERRFI1, HSPA5, TXNRD1, EEF2, AHNAK, RPS27A, JUN, SMURF2, BCAR3, SEMA3A, ASAP1, SLC38A2, SCD, GBE1, EMP1, ITGB1, ENO1,
NPAS2, CMIP, CADM2, ARHGAP5, IMMP2L, SLC20A1, EIF4A1, HNRNPA2B1, EHBP1, MKI67, MT1X, ZDHHC14, WARS1, CFLAR, LOC112694756, FMNL2, HMGA1, WWTR1, APP, ASAP2, SERPINA3, PHLDA1, UAP1, AP2B1, CAPN2,
RAB27B, BICD1, PTP4A2, BIRC3, CAPRIN2, TOP2A, SP100, SERPINB9, PKM, ARL6IP1, TFPI, NT5E, UPP1, EZR, ZMYND8, SLC4A7, ADARB1, HNRNPU, CALM2, PLSCR1, VMP1, MCL1, FTL, TSC22D1, SEMA3C,
ZEB1, SPRY4, RIGI, DNTTIP1, SFPQ, MACF1, SDCCAG8, USP34, RPS24, PHLDB2, SCGB1D1, PARP14, OSMR, PTPN12, SLC25A36, DNER, GCLM, PDIA4, H1-0, SRGAP1, TGM2, ZBTB38, BLTP2, MLPH, NEK10
